Organism: Homo sapiens
Source: Enrichr library LINCS L1000 Chem Pert
Set type: genes differentially expressed after treatment with a drug or compound
Resource: https://clue.io/

Up-regulated or higher (144):
- MARS1 (methionyl-tRNA synthetase 1)
- BRD3OS (BRD3 opposite strand)
- P4HTM (prolyl 4-hydroxylase, transmembrane)
- AAK1 (AP2 associated kinase 1)
- NABP1 (nucleic acid binding protein 1)
- CFH (complement factor H)
- ROBO3 (roundabout guidance receptor 3)
- MBNL1 (muscleblind like splicing regulator 1)
- GYG2 (glycogenin 2)
- TNFRSF11B (TNF receptor superfamily member 11b)
- SRC (SRC proto-oncogene, non-receptor tyrosine kinase)
- NRIP2 (nuclear receptor interacting protein 2)
- LAMB4 (laminin subunit beta 4)
- APPBP2 (amyloid beta precursor protein binding protein 2)
- ATP6V0A2 (ATPase H+ transporting V0 subunit a2)
- CDV3 (CDV3 homolog)
- BCLAF1 (BCL2 associated transcription factor 1)
- HIGD1B (HIG1 hypoxia inducible domain family member 1B)
- NBR1 (NBR1 autophagy cargo receptor)
- IGF1R (insulin like growth factor 1 receptor)
- SORBS3 (sorbin and SH3 domain containing 3)
- RREB1 (ras responsive element binding protein 1)
- ZKSCAN5 (zinc finger with KRAB and SCAN domains 5)
- BTN2A2 (butyrophilin subfamily 2 member A2)
- PRX (periaxin)
- UBQLN2 (ubiquilin 2)
- BEX4 (brain expressed X-linked 4)
- P4HA2 (prolyl 4-hydroxylase subunit alpha 2)
- PRCP (prolylcarboxypeptidase)
- SOX11 (SRY-box transcription factor 11)
- HSP90B1 (heat shock protein 90 beta family member 1)
- IGFBP1 (insulin like growth factor binding protein 1)
- HEMK1 (HemK methyltransferase 1, mitochondrial release factors N(5)-glutamine)
- C11orf71 (chromosome 11 open reading frame 71)
- HSPG2 (heparan sulfate proteoglycan 2)
- LAP3 (leucine aminopeptidase 3)
- RPA1 (replication protein A1)
- PTMA (prothymosin alpha)
- XK (X-linked Kx blood group antigen, Kell and VPS13A binding protein)
- PKP3 (plakophilin 3)
- TBC1D1 (TBC1 domain family member 1)
- HTR5A (5-hydroxytryptamine receptor 5A)
- MNAT1 (MNAT1 component of CDK activating kinase)
- PODXL (podocalyxin like)
- HIGD2A (HIG1 hypoxia inducible domain family member 2A)
- ANGEL2 (angel homolog 2)
- MAPRE3 (microtubule associated protein RP/EB family member 3)
- SLC30A10 (solute carrier family 30 member 10)
- NUDT21 (nudix hydrolase 21)
- SLC26A1 (solute carrier family 26 member 1)
- MELK (maternal embryonic leucine zipper kinase)
- TAF6 (TATA-box binding protein associated factor 6)
- UBE2C (ubiquitin conjugating enzyme E2 C)
- DBH (dopamine beta-hydroxylase)
- TAF4 (TATA-box binding protein associated factor 4)
- BAP1 (BRCA1 associated deubiquitinase 1)
- AKAP9 (A-kinase anchoring protein 9)
- NCR3 (natural cytotoxicity triggering receptor 3)
- NRIP3 (nuclear receptor interacting protein 3)
- HNF4G (hepatocyte nuclear factor 4 gamma)
- SPINK2 (serine peptidase inhibitor Kazal type 2)
- CORO1A (coronin 1A)
- BSPRY (B-box and SPRY domain containing)
- SCYL3 (SCY1 like pseudokinase 3)
- SLC29A1 (solute carrier family 29 member 1 (Augustine blood group))
- NOSIP (nitric oxide synthase interacting protein)
- LSM14A (LSM14A mRNA processing body assembly factor)
- HTR2C (5-hydroxytryptamine receptor 2C)
- LHX2 (LIM homeobox 2)
- TCERG1 (transcription elongation regulator 1)
- CCL25 (C-C motif chemokine ligand 25)
- HNRNPAB (heterogeneous nuclear ribonucleoprotein A/B)
- ELAC2 (elaC ribonuclease Z 2)
- BMP8A (bone morphogenetic protein 8a)
- RAD50 (RAD50 double strand break repair protein)
- REEP4 (receptor accessory protein 4)
- CCHCR1 (coiled-coil alpha-helical rod protein 1)
- PHGDH (phosphoglycerate dehydrogenase)
- MYL4 (myosin light chain 4)
- ARID4A (AT-rich interaction domain 4A)
- ANKRD10 (ankyrin repeat domain 10)
- SRPK3 (SRSF protein kinase 3)
- KRT31 (keratin 31)
- NAXD (NAD(P)HX dehydratase)
- DNAI2 (dynein axonemal intermediate chain 2)
- KSR1 (kinase suppressor of ras 1)
- REEP5 (receptor accessory protein 5)
- NPAS2 (neuronal PAS domain protein 2)
- CHD5 (chromodomain helicase DNA binding protein 5)
- UTP14A (UTP14A small subunit processome component)
- SLC38A6 (solute carrier family 38 member 6)
- NUDT7 (nudix hydrolase 7)
- PRDM2 (PR/SET domain 2)
- DICER1 (dicer 1, ribonuclease III)
- SOD2 (superoxide dismutase 2)
- DBI (diazepam binding inhibitor, acyl-CoA binding protein)
- PLXDC1 (plexin domain containing 1)
- TMT1A (thiol methyltransferase 1A)
- CBX3 (chromobox 3)
- TOR1AIP1 (torsin 1A interacting protein 1)
- IGHM (immunoglobulin heavy constant mu)
- PLCB3 (phospholipase C beta 3)
- IGHMBP2 (immunoglobulin mu DNA binding protein 2)
- C5 (complement C5)
- PLXNA1 (plexin A1)
- DDX28 (DEAD-box helicase 28)
- CCDC59 (coiled-coil domain containing 59)
- OPRM1 (opioid receptor mu 1)
- PKLR (pyruvate kinase L/R)
- RFPL2 (ret finger protein like 2)
- NOTCH1 (notch receptor 1)
- DNTTIP2 (deoxynucleotidyltransferase terminal interacting protein 2)
- ATP6V0E1 (ATPase H+ transporting V0 subunit e1)
- UBR7 (ubiquitin protein ligase E3 component n-recognin 7)
- GOLGA2 (golgin A2)
- CD44 (CD44 molecule (IN blood group))
- ZNF586 (zinc finger protein 586)
- MAP2K2 (mitogen-activated protein kinase kinase 2)
- ZC3H7B (zinc finger CCCH-type containing 7B)
- SIRT3 (sirtuin 3)
- PTK2B (protein tyrosine kinase 2 beta)
- ABCA5 (ATP binding cassette subfamily A member 5)
- ITPR1 (inositol 1,4,5-trisphosphate receptor type 1)
- ZNF10 (zinc finger protein 10)
- RFX5 (regulatory factor X5)
- PPFIBP1 (PPFIB scaffold protein 1)
- IFNA2 (interferon alpha 2)
- LOX (lysyl oxidase)
- PLXNB2 (plexin B2)
- AQP1 (aquaporin 1 (Colton blood group))
- SPPL2B (signal peptide peptidase like 2B)
- COPZ2 (coat protein complex I subunit zeta 2)
- ANKRA2 (ankyrin repeat family A member 2)
- CCT8 (chaperonin containing TCP1 subunit 8)
- CSF3R (colony stimulating factor 3 receptor)
- APEH (acylaminoacyl-peptide hydrolase)
- PPP1CA (protein phosphatase 1 catalytic subunit alpha)
- OLFML2B (olfactomedin like 2B)
- NPEPL1 (aminopeptidase like 1)
- HNRNPA3 (heterogeneous nuclear ribonucleoprotein A3)
- GTF2E2 (general transcription factor IIE subunit 2)
- NREP (neuronal regeneration related protein)
- CAPN10 (calpain 10)
- HNF4A (hepatocyte nuclear factor 4 alpha)

Down-regulated or lower (42):
- PPP1R17 (protein phosphatase 1 regulatory subunit 17)
- CEP85 (centrosomal protein 85)
- ZZEF1 (zinc finger ZZ-type and EF-hand domain containing 1)
- CCL5 (C-C motif chemokine ligand 5)
- CNTNAP1 (contactin associated protein 1)
- PFKL (phosphofructokinase, liver type)
- EYA2 (EYA transcriptional coactivator and phosphatase 2)
- B3GALT1 (beta-1,3-galactosyltransferase 1)
- CALM1 (calmodulin 1)
- KNOP1 (lysine rich nucleolar protein 1)
- FDFT1 (farnesyl-diphosphate farnesyltransferase 1)
- CLDN7 (claudin 7)
- USP14 (ubiquitin specific peptidase 14)
- BNIP3L (BCL2 interacting protein 3 like)
- AASDHPPT (aminoadipate-semialdehyde dehydrogenase-phosphopantetheinyl transferase)
- SNX11 (sorting nexin 11)
- CAPRIN1 (cell cycle associated protein 1)
- DAXX (death domain associated protein)
- EGFR (epidermal growth factor receptor)
- ABCG1 (ATP binding cassette subfamily G member 1)
- CAPNS1 (calpain small subunit 1)
- LIPA (lipase A, lysosomal acid type)
- ZYX (zyxin)
- BAD (BCL2 associated agonist of cell death)
- BNC2 (basonuclin zinc finger protein 2)
- ZSCAN12 (zinc finger and SCAN domain containing 12)
- GFER (growth factor, augmenter of liver regeneration)
- CASKIN2 (CASK interacting protein 2)
- FAM163A (family with sequence similarity 163 member A)
- ARHGAP25 (Rho GTPase activating protein 25)
- GP9 (glycoprotein IX platelet)
- DHRS2 (dehydrogenase/reductase 2)
- PTGS1 (prostaglandin-endoperoxide synthase 1)
- TMCO1 (transmembrane and coiled-coil domains 1)
- ERAP1 (endoplasmic reticulum aminopeptidase 1)
- ZSCAN16 (zinc finger and SCAN domain containing 16)
- RAC2 (Rac family small GTPase 2)
- LPGAT1 (lysophosphatidylglycerol acyltransferase 1)
- CEP97 (centrosomal protein 97)
- DNAJC16 (DnaJ heat shock protein family (Hsp40) member C16)
- LINC01565 (long independently transcribed non-coding RNA 1565)
- DPY19L2P2 (DPY19L2 pseudogene 2)

Set: CPC014 A549 6H-BRD-A52193669-10.0
